Organism: Homo sapiens
Source: Harmonizome dataset CMAP Signatures of Differentially Expressed Genes for Small Molecules
Set type: small molecule perturbation
Association: gene-small molecule associations by differential expression of gene following small molecule perturbation
Measurement: gene expression by microarray

Increased expression (100):
- CD83 (CD83 molecule)
- PHLDA1 (pleckstrin homology like domain family A member 1)
- SAT1 (spermidine/spermine N1-acetyltransferase 1)
- CXCL8 (C-X-C motif chemokine ligand 8)
- MAFF (MAF bZIP transcription factor F)
- OASL (2'-5'-oligoadenylate synthetase like)
- RIGI (RNA sensor RIG-I)
- RNF19B (ring finger protein 19B)
- PDGFA (platelet derived growth factor subunit A)
- H2BC6 (H2B clustered histone 6)
- IFI6 (interferon alpha inducible protein 6)
- BCL3 (BCL3 transcription coactivator)
- ENPP2 (ectonucleotide pyrophosphatase/phosphodiesterase 2)
- BTG2 (BTG anti-proliferation factor 2)
- PLSCR1 (phospholipid scramblase 1)
- PIAS4 (protein inhibitor of activated STAT 4)
- CCL4 (C-C motif chemokine ligand 4)
- HERC5 (HECT and RLD domain containing E3 ubiquitin protein ligase 5)
- SUGP1 (SURP and G-patch domain containing 1)
- TELO2 (telomere maintenance 2)
- KIZ (kizuna centrosomal protein)
- RAB8B (RAB8B, member RAS oncogene family)
- EGR2 (early growth response 2)
- RGS2 (regulator of G protein signaling 2)
- EML2 (EMAP like 2)
- SP110 (SP110 nuclear body protein)
- IFI16 (interferon gamma inducible protein 16)
- ELMO2 (engulfment and cell motility 2)
- CCNG2 (cyclin G2)
- TAP1 (transporter 1, ATP binding cassette subfamily B member)
- MX1 (MX dynamin like GTPase 1)
- ME1 (malic enzyme 1)
- TNFAIP6 (TNF alpha induced protein 6)
- FTH1 (ferritin heavy chain 1)
- HMGCR (3-hydroxy-3-methylglutaryl-CoA reductase)
- SEC24D (SEC24 homolog D, COPII component)
- KYNU (kynureninase)
- ATP10A (ATPase phospholipid transporting 10A (putative))
- RETREG1 (reticulophagy regulator 1)
- IFIT1 (interferon induced protein with tetratricopeptide repeats 1)
- IFI44 (interferon induced protein 44)
- WNT16 (Wnt family member 16)
- PIDD1 (p53-induced death domain protein 1)
- IER3 (immediate early response 3)
- IRF9 (interferon regulatory factor 9)
- ATP2C1 (ATPase secretory pathway Ca2+ transporting 1)
- SGK1 (serum/glucocorticoid regulated kinase 1)
- ARHGEF10L (Rho guanine nucleotide exchange factor 10 like)
- CTSB (cathepsin B)
- KLF10 (KLF transcription factor 10)
- ISG15 (ISG15 ubiquitin like modifier)
- PMAIP1 (phorbol-12-myristate-13-acetate-induced protein 1)
- RELB (RELB proto-oncogene, NF-kB subunit)
- DUSP10 (dual specificity phosphatase 10)
- DUS2 (dihydrouridine synthase 2)
- CSNK1D (casein kinase 1 delta)
- TRIM22 (tripartite motif containing 22)
- XAF1 (XIAP associated factor 1)
- IFIT5 (interferon induced protein with tetratricopeptide repeats 5)
- RHOH (ras homolog family member H)
- HBP1 (HMG-box transcription factor 1)
- IRF7 (interferon regulatory factor 7)
- TNFAIP3 (TNF alpha induced protein 3)
- GADD45B (growth arrest and DNA damage inducible beta)
- CAPG (capping actin protein, gelsolin like)
- SMOX (spermine oxidase)
- MALT1 (MALT1 paracaspase)
- IFIT2 (interferon induced protein with tetratricopeptide repeats 2)
- AXL (AXL receptor tyrosine kinase)
- STAT1 (signal transducer and activator of transcription 1)
- GPNMB (glycoprotein nmb)
- OAS1 (2'-5'-oligoadenylate synthetase 1)
- NEU1 (neuraminidase 1)
- CLEC7A (C-type lectin domain containing 7A)
- CALM1 (calmodulin 1)
- ZSWIM8 (zinc finger SWIM-type containing 8)
- IFI30 (IFI30 lysosomal thiol reductase)
- CXCL10 (C-X-C motif chemokine ligand 10)
- ALG13 (ALG13 UDP-N-acetylglucosaminyltransferase subunit)
- IL1RN (interleukin 1 receptor antagonist)
- IFIH1 (interferon induced with helicase C domain 1)
- INSIG1 (insulin induced gene 1)
- GBP2 (guanylate binding protein 2)
- DDX60 (DExD/H-box helicase 60)
- SPP1 (secreted phosphoprotein 1)
- PIK3IP1 (phosphoinositide-3-kinase interacting protein 1)
- CCL20 (C-C motif chemokine ligand 20)
- NFKBIA (NFKB inhibitor alpha)
- SQSTM1 (sequestosome 1)
- CLN8 (CLN8 transmembrane ER and ERGIC protein)
- TRAC (T cell receptor alpha constant)
- RGS1 (regulator of G protein signaling 1)
- HIVEP1 (HIVEP zinc finger 1)
- ANXA2 (annexin A2)
- MX2 (MX dynamin like GTPase 2)
- LGALS3 (galectin 3)
- MAPKBP1 (mitogen-activated protein kinase binding protein 1)
- IFIT3 (interferon induced protein with tetratricopeptide repeats 3)
- SAMD9 (sterile alpha motif domain containing 9)
- FCMR (Fc mu receptor)

Decreased expression (99):
- ABHD3 (abhydrolase domain containing 3, phospholipase)
- ABT1 (activator of basal transcription 1)
- ACVR2A (activin A receptor type 2A)
- ADSS2 (adenylosuccinate synthase 2)
- ALOX5AP (arachidonate 5-lipoxygenase activating protein)
- ARHGAP4 (Rho GTPase activating protein 4)
- ASAP1 (ArfGAP with SH3 domain, ankyrin repeat and PH domain 1)
- ASB13 (ankyrin repeat and SOCS box containing 13)
- BDH1 (3-hydroxybutyrate dehydrogenase 1)
- BRD9 (bromodomain containing 9)
- BYSL (bystin like)
- CA2 (carbonic anhydrase 2)
- CATSPERZ (catsper channel auxiliary subunit zeta)
- CLPB (ClpB family mitochondrial disaggregase)
- CLTCL1 (clathrin heavy chain like 1)
- COQ8A (coenzyme Q8A)
- CORO2A (coronin 2A)
- CTDP1 (CTD phosphatase 1)
- DFFB (DNA fragmentation factor subunit beta)
- DPP3 (dipeptidyl peptidase 3)
- ELANE (elastase, neutrophil expressed)
- ELSPBP1 (epididymal sperm binding protein 1)
- EVL (Enah/Vasp-like)
- EXTL2 (exostosin like glycosyltransferase 2)
- FBXL6 (F-box and leucine rich repeat protein 6)
- FES (FES proto-oncogene, tyrosine kinase)
- FLT3 (fms related receptor tyrosine kinase 3)
- FRAT2 (FRAT regulator of Wnt signaling pathway 2)
- GALNS (galactosamine (N-acetyl)-6-sulfatase)
- GATAD2A (GATA zinc finger domain containing 2A)
- GCDH (glutaryl-CoA dehydrogenase)
- GJD2 (gap junction protein delta 2)
- GMEB1 (glucocorticoid modulatory element binding protein 1)
- GPD1L (glycerol-3-phosphate dehydrogenase 1 like)
- IMPA2 (inositol monophosphatase 2)
- IMPDH1 (inosine monophosphate dehydrogenase 1)
- IRF2BP1 (interferon regulatory factor 2 binding protein 1)
- KIAA0930 (KIAA0930)
- LBR (lamin B receptor)
- LGR4 (leucine rich repeat containing G protein-coupled receptor 4)
- LSP1 (lymphocyte specific protein 1)
- MCAT (malonyl-CoA-acyl carrier protein transacylase)
- METTL25B (methyltransferase like 25B)
- MLYCD (malonyl-CoA decarboxylase)
- MPO (myeloperoxidase)
- MPV17 (mitochondrial inner membrane protein MPV17)
- MRPL12 (mitochondrial ribosomal protein L12)
- MRTO4 (MRT4 homolog, ribosome maturation factor)
- MS4A3 (membrane spanning 4-domains A3)
- MS4A6A (membrane spanning 4-domains A6A)
- MTERF3 (mitochondrial transcription termination factor 3)
- MYC (MYC proto-oncogene, bHLH transcription factor)
- MYH9 (myosin heavy chain 9)
- NEIL3 (nei like DNA glycosylase 3)
- NHERF1 (NHERF family PDZ scaffold protein 1)
- NME3 (NME/NM23 nucleoside diphosphate kinase 3)
- NOD1 (nucleotide binding oligomerization domain containing 1)
- NTHL1 (nth like DNA glycosylase 1)
- NUCB2 (nucleobindin 2)
- PAFAH1B3 (platelet activating factor acetylhydrolase 1b catalytic subunit 3)
- PFAS (phosphoribosylformylglycinamidine synthase)
- PLAC8 (placenta associated 8)
- PLCXD1 (phosphatidylinositol specific phospholipase C X domain containing 1)
- PMM2 (phosphomannomutase 2)
- PNPO (pyridoxamine 5'-phosphate oxidase)
- POGLUT1 (protein O-glucosyltransferase 1)
- POU2F1 (POU class 2 homeobox 1)
- PPAT (phosphoribosyl pyrophosphate amidotransferase)
- PRTN3 (proteinase 3)
- PTPRCAP (protein tyrosine phosphatase receptor type C associated protein)
- PWP2 (PWP2 small subunit processome component)
- QTRT2 (queuine tRNA-ribosyltransferase accessory subunit 2)
- REXO2 (RNA exonuclease 2)
- RPAP1 (RNA polymerase II associated protein 1)
- RPRD2 (regulation of nuclear pre-mRNA domain containing 2)
- RRP1 (ribosomal RNA processing 1)
- RRS1 (regulator of ribosome synthesis 1)
- S100A12 (S100 calcium binding protein A12)
- S100A8 (S100 calcium binding protein A8)
- S100A9 (S100 calcium binding protein A9)
- SEMA4D (semaphorin 4D)
- SLC25A22 (solute carrier family 25 member 22)
- SLC27A3 (solute carrier family 27 member 3)
- SLN (sarcolipin)
- SPIN1 (spindlin 1)
- STN1 (STN1 subunit of CST complex)
- SUZ12P1 (SUZ12 pseudogene 1)
- TAF5L (TATA-box binding protein associated factor 5 like)
- TGFBRAP1 (transforming growth factor beta receptor associated protein 1)
- THBS4 (thrombospondin 4)
- TSPAN32 (tetraspanin 32)
- UBE2NL (ubiquitin conjugating enzyme E2 N like (gene/pseudogene))
- UNG (uracil DNA glycosylase)
- URB2 (URB2 ribosome biogenesis homolog)
- USP20 (ubiquitin specific peptidase 20)
- YY2 (YY2 transcription factor)
- ZNF408 (zinc finger protein 408)
- ZNF529 (zinc finger protein 529)
- ZNF536 (zinc finger protein 536)

Set: terfenadine-1381
